Gene set: 6hr gentamicin
Species: Rattus norvegicus
Database: Enrichr library TG GATES 2020
Set type: genes differentially expressed in rat or human cells and tissues after a compound
Resource: https://toxico.nibiohn.go.jp/english/

Genes (105):
Plk2, Mex3b, Pcnx4, Cited2, Slpi, Osbpl11, Rtp3, Edem1, Tnfaip8l1, Zfp354a, Zfp385b, Acer2, Foxo3, Klf9, Foxo1, Hyls1, Dusp5, Rnf39, Zfp704, Cyp26b1, Alas1, E2f2, Nr0b2, Zfp189, Spring1,
Hacd1, Rarb, Dusp1, Homer1, Bcl2l11, Tsc22d3, Clic2, Zfp420, Lims2, Tiparp, Itga7, Slc35a5, Ssx2ip, Tubb2a, Ripk4, Crb3, Nfil3, Atf3, Wfdc2, Pim3, Tob2, Slc4a1, Trim59, Thoc5, Arhgef26,
Mfsd2a, Bhlhe40, Patz1, C1h11orf24, Nfe2l2, Dusp6, Proser2, Tsku, Ier3, Rnd3, Hjv, Cyp4a3, Ip6k2, Pnpla3, Mcm10, Klf10, Ier5, Irf2bp2, Insig1, Tsc22d1, Mpzl2, Gpatch4, Lpin1, Rhpn2, Tent5c,
Hes1, Ifrd1, Eva1a, Id2, Ak4, Ier2, Mid1ip1, Tcf21, Me1, Edc3, Cryl1, Zfp592, Cdc42ep4, Il6r, Ankrd33b, Cpt1a, Hacl1, Cdc42ep3, Rasgef1b, Klrg1, Arl4a, Pcdh18, Als2cl, Gsta3, Klf13,
Rab20, Mab21l3, Cxcr4, Slc25a32, Cyp7a1
